# Ingenol-Mebutate

Organism: Homo sapiens
Source: Enrichr library LINCS L1000 Chem Pert Consensus Sigs
Set type: genes differentially expressed after treatment with a drug or compound
Resource: https://maayanlab.cloud/sigcom-lincs/#/Download

Up-regulated or higher (249):
ABCA1, ACOT9, ACTN1, ADAM19, ADAM8, AHNAK2, AKAP12, ALCAM, AMDHD2, AMIGO2, AMPD3, ANO1, ANXA1, ANXA3, ANXA5, AREG, ARPC1B, ASPH, ATP6V0E1, BCL2A1, BIRC3, BMP2, CAB39, CAP1, CCL2,
CCL20, CCN2, CD44, CD52, CD55, CD59, CD9, CDCP1, CDKN1A, CEMIP, CFLAR, CLEC2B, COL6A1, COL6A3, COL7A1, CRCT1, CSF2, CSGALNACT1, CST1, CST4, CSTB, CTSB, CTSL, CXCL1, CXCL2,
CXCL3, CXCL5, CXCL8, DKK1, DUSP4, DUSP5, DUSP6, ECM1, EGFR, EGR1, EGR2, EGR3, ELK3, EMP1, EPHA2, EREG, ERO1A, F2R, F2RL1, F3, FABP4, FABP5, FADD, FAP, FGD6,
FOSL1, FST, FXYD5, G0S2, GALE, GEM, GLIPR1, GLRX, GNG11, GPRC5A, GREM1, GSDME, GSPT2, GSTO1, HBEGF, HMGA1, HMGA2, HPCAL1, ICAM1, IER2, IER3, IFI27, IFITM1, IL11, IL13RA2,
IL1A, IL1B, IL1RN, IL24, IL32, IL4R, IL6, INHBA, ISG15, ISG20, ITGA2, ITGA3, ITGA5, ITGA6, ITGB1, ITGB5, JUNB, KRT14, KYNU, LAMA3, LAMB3, LAMC2, LCN2, LGALS1, LGALS3,
LIF, LOXL2, LPXN, LRP10, LTB, LXN, LY96, LYPLA1, MACF1, MAFF, MAP4K4, MET, MGLL, MICAL2, MMD, MMP1, MMP10, MMP11, MMP14, MMP3, MMP7, MMP9, MRPL15, MSLN, MSRA,
MTMR11, MVP, MYO10, NAV3, NFE2L3, NFKB1, NFKBIA, NMNAT2, NPAS2, NRP1, NT5E, OSBPL3, PDGFA, PDLIM4, PDZK1IP1, PERP, PFKP, PHLDA1, PHLDA2, PI3, PLAT, PLAU, PLAUR, PLEC, PLEK2,
PMEPA1, PNP, POLD4, PON2, PRSS3, PTGS2, PTHLH, PTPN12, PTPRE, PXDN, PYGB, QPCT, QSOX1, RBP1, RELB, RFTN1, RGS20, RHOF, RIN2, RRAD, S100A11, S100A13, S100A2, S100P, SCG5,
SDC4, SDCBP, SERPINB1, SERPINB2, SERPINB5, SERPINE2, SGK1, SH3BGRL3, SLC20A1, SLC35G2, SLC38A1, SLCO4A1, SLPI, SMAD3, SOX4, SOX9, SPHK1, SPRR1B, SPRY2, SPRY4, SQOR, SRGN, STC1, STEAP1, STX1A,
TACSTD2, TAX1BP3, TFPI2, TGFBI, TGM2, TICAM1, TIMP1, TM4SF1, TMEM158, TNFAIP3, TNFRSF12A, TNFSF10, TNIP1, TNS3, TP53I3, TRIB1, TSC22D1, TSPAN4, TSPAN5, UPP1, VEGFC, VGLL4, ZC3H12A, ZFP36L1

Down-regulated or lower (248):
ABCA8, ACAT2, ACSL1, ACSM3, ADGRG6, ADGRL2, ADH1B, ADH1C, ADIRF, ALDH1A1, ALDH6A1, ALDH7A1, ANOS1, ANP32B, ARHGAP19, ARHGAP44, ASCL1, ASPM, ASRGL1, ASS1, ATAD2, BIRC5, BLNK, BRD2, BRD8,
BSCL2, BUB1, C7, CACNA2D2, CALCA, CARMIL1, CAT, CBX1, CCNA2, CCNB2, CCNG1, CCP110, CD302, CDH1, CDKN1B, CDKN2C, CDKN3, CDT1, CENPE, CENPF, CENPU, CEP70, CERS6, CFD, CHEK2,
CIT, CKB, CLEC3B, CLU, COBLL1, COL3A1, CPE, CRABP1, CRISPLD2, CSRP2, CX3CR1, CYP1B1, CYP4B1, DCN, DCXR, DDB2, DEPTOR, DHCR24, DHFR, DLGAP5, DNAJB1, DNAJB4, DPT, DROSHA, DSCC1,
DUT, E2F8, EFEMP1, ELANE, EMP2, ENPP2, EPHX1, ESRP1, EZH2, FADS1, FADS2, FAM117A, FAM13A, FAM53C, FANCI, FBL, FBLN1, FBXO5, FEN1, FGFR3, FKBP5, FOXM1, FUBP1, FXR1, GAS1,
GCAT, GLUL, GPM6B, GPSM2, GSE1, GSTA1, GTSE1, HIBCH, HMGB2, HMGCS1, HMGN5, HMMR, HNRNPA1, HNRNPA3, HOXC10, HSPD1, ID1, ID2, ID4, IDH2, IGFBP2, IGFBP5, IMPA2, IRX5, ISYNA1,
KAZN, KIF11, KIF14, KIF15, KIF18B, KIF20A, KIF23, KRT13, LIG1, LIMCH1, LMNB1, LUM, MAGEA3, MAGEA6, MAOA, MATN2, MECOM, MFAP4, MGP, MKI67, MNDA, MYBL2, MYL9, MYLIP, MZB1,
NASP, NCAPD2, NCAPD3, NCAPG2, NDC80, NEFH, NEK2, NEMP1, NFIB, NME4, NUPR1, OIP5, OLFM1, OLFML3, OSR2, PARPBP, PBK, PBX1, PBX3, PCLAF, PDCD4, PEG3, PER1, PFN2, PHGDH,
PIEZO2, PIK3R3, PIMREG, PIR, PLA2G2A, PLAAT4, PLK1, PLPP1, PNN, PPP1R3C, PRC1, PRKAR2B, PSAT1, PSIP1, PSRC1, PTGER4, PXMP2, PYCR1, RACGAP1, RAD21, RAMP3, RCAN2, RET, RTN3, SAC3D1,
SAXO6, SCD, SCRG1, SELENBP1, SELENOP, SERPINF1, SERPINH1, SH3BP5, SIDT2, SIX2, SKP2, SLC15A2, SLC25A1, SLC2A4RG, SLC6A8, SMAD6, SMARCD3, SMC4, SNRPA, SNX1, SORD, SPAG5, STIL, SYBU, TAGLN,
TARP, TENT5A, TENT5C, TGFBR3, TMEM131L, TMEM97, TMSB15A, TMT1A, TOP2A, TP53, TRIM24, TRMT5, TROAP, TSC22D3, TTK, TUBB2B, TWIST1, UBE2S, UGT2B17, USP1, VAMP1, XPOT, YKT6
